# oxybuprocaine

Organism: Homo sapiens
Source: DSigDB
Evidence: expression signature from Connectivity Map microarrays

Up in HL60 cells (1):
- KRIT1 (KRIT1 ankyrin repeat containing)

Down in PC3 cells (1):
APP
